Gene list: valproic acid-1155
Species: Homo sapiens
Database: Harmonizome dataset CMAP Signatures of Differentially Expressed Genes for Small Molecules
Set type: small molecule perturbation
Association: gene-small molecule associations by differential expression of gene following small molecule perturbation
Measurement: gene expression by microarray

Increased expression (100):
ABHD6, ACOX1, ACOX2, ADA, ADAMTS5, ALDH1L1, ANKRD6, APBB2, ARL2BP, BMAL1, CATSPERZ, CD59, CYP17A1, DHRS9, DOCK4, ECI2, EML3, ERO1B, F11R, FEZ1, FLNB, GABRA2, GABRB2, GAMT, GAREM1,
GAS2L1, GDAP1, GLP1R, HCFC1R1, HLA-DMA, IFNA14, IL11RA, IL18RAP, IL2, ITGA7, LRP2, LY6E, MAP3K1, MARCKS, MECOM, MMP25, MMP3, MPZL1, MRTFB, MTHFR, MTUS1, MUC1, MYH10, NCOA2, NDNF,
NDUFB7, NOL3, NPDC1, OAZ3, PAFAH2, PAPSS2, PCGF2, PEX1, PFKM, PHTF2, PLAC1, PLCG1, PLS1, POU4F1, PRF1, PRKACA, PROCR, PTN, PYGB, QPCT, RAPGEF2, RGS10, RHBDF2, RUSC2, SCAI,
SIRT5, SLC16A4, SLC35A2, SLC39A9, SLC44A1, ST14, ST3GAL5, STAP1, STK38L, TAPT1, THOC5, TMOD1, TNNT1, TPD52L1, TPM1, TPMT, TSPAN13, TUBB2A, TUFT1, TULP4, UST, WLS, WNT16, ZC4H2, ZNF345

Decreased expression (100):
AAAS, AAR2, ABHD4, AGPAT3, AKT1, ARHGAP12, ARMC6, AUH, BAHCC1, BCL7B, C1orf35, CARD9, CCL2, CCL4, CCNJ, CD82, CHAF1B, CHMP7, CINP, CPNE1, CTDP1, CTPS1, CWF19L1, DBF4B, ERAL1,
ERO1A, FAAP100, FAAP24, FAM53B, FGL2, FOXN2, GNA13, GNG7, GRAMD1B, H2BC10, HRAS, IFI35, IFITM3, IL4R, KAT2A, LANCL2, LAX1, LSP1, LTB, MAFG, MAGEB2, MAP3K2, MAPK12, MCRS1, MICALL2,
NHEJ1, OGDH, PAFAH1B2, PEX26, PGAP6, PISD, PNMA1, PNOC, PPARG, PTPRCAP, RASSF1, RGS13, RNASEL, RNF19A, RNH1, RPAP1, SAMD9, SETD6, SIL1, SKIC2, SLC26A2, SLC36A1, SLC43A1, SLC9A1, SREK1IP1,
STAG1, STAM, SUPT3H, SURF2, TCN1, TPK1, TRABD, TSPYL2, TTC4, TWNK, TXLNG, UBIAD1, UNC93B1, VSIG4, WDR43, WDR5B, WNT10B, YJU2, ZNF140, ZNF16, ZNF408, ZNF480, ZNF675, ZNF787, ZSCAN5A
